Organism: Homo sapiens
Source: Enrichr library MCF7 Perturbations from GEO
Set type: genes differentially expressed in MCF7 cells after a perturbation
Resource: http://www.ncbi.nlm.nih.gov/geo/

Up-regulated or higher (156):
CREBRF CAMK1D TSPAN31 LHFPL2 CCDC83 ERC2 RBL2 ID1 SHFL GRB14 YPEL5 FAM110B ELF3 SLIT2 SLC12A5 CDK6 ZNF804A BIK DDIT4 SYTL2 CCDC125 MME VTCN1 TMC4 HOXC13
SIRT2 KLHL24 SALL4 TSC22D3 IFI44L DEGS1 PLGLB1 EFNA1 PLK2 N4BP3 SLC26A11 RFX5 LIMA1 DLX2 CPNE4 FAM110C BTG2 JUP ATOSA ENC1 AHRR CAMK2N1 CFAP206 IL1R1 ABCG1
MKNK2 RILPL2 YIPF1 NTN4 LOC101926996 CCNG2 BLNK CSTA MX1 COX19 ZNF750 GSAP GOLT1A EFHD1 FGF13 UGT1A10 HILPDA YPEL3 INHBB CMPK2 ID3 GPR160 ST8SIA4 PRKCD LXN
IQCH-AS1 PLGLA TRGC2 TMTC2 NUAK1 RUNDC3B GHR KRT80 NBEA LYN ZNF423 CCNDBP1 CORO2A TMEM45B TPK1 DRD1 ALDH4A1 LOC100508342 GRHL3 TCF7L1 IFIT1 VPS37A PLEKHM3 APOD ID2
RAB26 SAT2 NDP PNRC1 VMP1 KIF28P RAB27B BMF MID2 TXNIP TSPYL2 PRSS8 S100A16 TFPI LOC284379 SGCG RND3 HEATR5A TARP SH3BGRL PRR5-ARHGAP8 H2BC21 H2AC6 BCAR3 DUSP2
PIK3R3 ABCC5 H2BC4 MXD4 ASB9 ARHGAP18 LOC653602 BST2 RASD1 SOCS2 LOC100506979 LOC100129550 TNFRSF11B DYNLRB2 IGDCC3 H2BC8 TMEM150A RNF43 MB CALCOCO1 GPER1 H3C10 LOC100286909 ST3GAL5 FAM107B
MYO1B CYFIP2 OSCP1 THBS3 ID2B ATP2B1-AS1

Down-regulated or lower (444):
ABCA12, ACAT2, ACOT7, ACYP1, ADRA2A, AGR3, ANLN, APOBEC3B, ARHGAP11A, ARHGAP19, ARHGAP36, ARHGEF39, ASF1B, ASPM, ATAD2, AUNIP, AURKA, AURKB, BARD1, BCL2L12, BIRC5, BLM, BMP5, BORA, BRCA1,
BRCA2, BRIP1, BUB1, BUB1B, C12orf60, C18orf54, C1orf226, C1QTNF6, C4orf46, C5, C5orf34, C6orf141, C9orf40, CALCR, CAP2, CAV1, CBX5, CCDC138, CCDC74B, CCDC77, CCN5, CCNA2, CCNB1, CCNE2, CDC20,
CDC25A, CDC25C, CDC45, CDC6, CDC7, CDCA2, CDCA3, CDCA4, CDCA5, CDCA7, CDCA8, CDH26, CDK1, CDK2, CDKN2C, CDKN3, CDT1, CENPA, CENPE, CENPF, CENPH, CENPI, CENPK, CENPL, CENPM,
CENPN, CENPO, CENPQ, CENPS, CENPU, CENPW, CEP152, CEP55, CEP78, CEP85, CHAC2, CHAF1A, CHAF1B, CHEK1, CHEK2, CHRNA5, CHTF18, CIP2A, CIT, CKAP2L, CKLF, CKS1B, CKS2, COL21A1, CPAP,
CTHRC1, CTNNAL1, CTPS1, CTSD, CXCL12, CYP24A1, DBF4, DCK, DCLRE1A, DDIAS, DDX11, DEPDC1, DEPDC1-AS1, DEPDC1B, DHFR, DHRS2, DLGAP5, DNA2, DOK7, DONSON, DSCC1, DSN1, DTL, DUSP5, DUT,
DYNC2I2, E2F1, E2F7, E2F8, EGR3, ELOVL2, EMC3-AS1, EME1, EP300-AS1, EPR1, ERCC6L, ESPL1, EXO1, EXOSC9, EZH2, FABP5, FAM111B, FANCA, FANCB, FANCG, FANCI, FBXO5, FEN1, FHL1, FIGNL1,
FIRRM, FKBP5, FLJ45482, FOXC1, FOXM1, GAS2L3, GEM, GEN1, GGH, GINS1, GINS2, GINS3, GINS4, GLA, GMNN, GPR137C, GPR68, GPSM2, GREB1, GTSE1, H2AX, H4C3, HASPIN, HAUS1, HAUS7,
HAUS8, HELLS, HES6, HIRIP3, HJURP, HMMR, HSD17B6, HSPA2, HSPA4L, HYLS1, IGFBP4, IGSF1, IL17RB, IMPA2, INAVA, ITGB3BP, JAK2, KCNK5, KIF11, KIF14, KIF15, KIF18A, KIF18B, KIF20A, KIF22,
KIF23, KIF2C, KIF4A, KIFC1, KLK11, KNL1, KNSTRN, KNTC1, LIG1, LINC01016, LMNB1, LMNB2, LOC100128361, LOC100133660, LOC100288693, LOC100506847, LOC100506966, LOC100507307, LOC100510377, LOC389831, LOC642846, LOC81691, LRP8, LRR1, MAD2L1,
MASTL, MCM10, MCM2, MCM3, MCM4, MCM5, MCM6, MCM7, MDC1, MELK, MGP, MIR924HG, MIS18A, MIS18BP1, MKI67, MND1, MNS1, MREG, MRTO4, MSMB, MTFP1, MTFR2, MYBL1, MYBL2, MYOF,
NASP, NCAPD2, NCAPD3, NCAPG, NCAPG2, NCAPH, NDC1, NDC80, NEIL3, NEK2, NEMP1, NEURL1B, NOS1AP, NPY1R, NPY5R, NR2C2AP, NRM, NUDT1, NUF2, NUP107, NUP155, NUP85, NUSAP1, OIP5, OLFM1,
ORC1, ORC6, OVOS2P, PAQR4, PARP2, PARPBP, PBK, PCLAF, PCNA, PCP4, PDZK1, PGLYRP2, PGR, PHF19, PHGDH, PIMREG, PKIB, PKMYT1, PLK1, PLK4, PMAIP1, PMCH, POC1A, POGLUT3, POLA1,
POLA2, POLD1, POLE, POLE2, POLQ, PPIF, PPM1K, PRAG1, PRC1, PRIM1, PRSS23, PRTFDC1, PSMC3IP, PSRC1, PTPRG-AS1, PTTG1, RAB31, RACGAP1, RAD18, RAD51, RAD51AP1, RAD54B, RAD54L, RAI14, RAMP3,
RAPGEFL1, RBBP8, RBL1, RBM24, RBP7, RDM1, RECQL4, RERG, RET, RFC2, RFC3, RFC4, RFC5, RFWD3, RHNO1, RIBC2, RMI1, RMI2, RNASEH2A, RPL39L, RRM1, RRM2, RUMY4, SACK1D, SASS6,
SAXO6, SERPINA3, SERPINA5, SFN, SFR1, SFXN2, SGK1, SGK3, SGO1, SGO2, SHCBP1, SIAH2, SKA1, SKA3, SKP2, SLC25A19, SLC26A2, SLC29A1, SLC36A4, SLC39A8, SLC68A1, SLF1, SMC2, SMC4, SMIM13,
SPAG5, SPC24, SPC25, SPDL1, SPHK1, SPIN4, SPOCD1, STIL, SUV39H1, SUV39H2, SYNPO2, SYTL5, TACC3, TAF5, TCF19, TEDC2, TENT5C, TEX30, TFF1, TFF3, TIAM1, TICRR, TIPE1, TIPIN, TK1,
TLCD3A, TMEM64, TMPO, TMPO-AS1, TMPRSS4, TMSB15A, TOP2A, TOPBP1, TPBG, TPX2, TRAIP, TREX2, TRIP13, TROAP, TSPAN5, TTK, TUBA1B, TUBA4A, TUBB, TUBB2A, TUBB3, TUBB4B, TUBB6, TUBG1, TYMS,
UBE2C, UBE2S, UBE2T, UBL7-DT, UHRF1, UNG, USP1, VRK1, VXN, WDHD1, WDR76, WFS1, XRCC3, YBX2, ZGRF1, ZNF367, ZNF850, ZWILCH, ZWINT

Set: Raloxifene GSE35428 mcf7:340
Study: GSE35428
